# CPC008 A375 24H-ncgc00242557-01-10.0

Organism: Homo sapiens
Source: Enrichr library LINCS L1000 Chem Pert
Set type: genes differentially expressed after treatment with a drug or compound
Resource: https://clue.io/

Up-regulated or higher (61):
- SND1-IT1 (SND1 intronic transcript 1)
- PLSCR2 (phospholipid scramblase 2)
- ATP6V0C (ATPase H+ transporting V0 subunit c)
- CLN5 (CLN5 lysosomal BMP synthase)
- OTOF (otoferlin)
- PDLIM2 (PDZ and LIM domain 2)
- TRIM3 (tripartite motif containing 3)
- APOBEC3B (apolipoprotein B mRNA editing enzyme catalytic subunit 3B)
- IGHM (immunoglobulin heavy constant mu)
- WASHC3 (WASH complex subunit 3)
- KIF25 (kinesin family member 25)
- TCTA (T cell leukemia translocation altered)
- AKR7A3 (aldo-keto reductase family 7 member A3)
- ASMTL (acetylserotonin O-methyltransferase like)
- MLNR (motilin receptor)
- NRIP3 (nuclear receptor interacting protein 3)
- OR2W1 (olfactory receptor family 2 subfamily W member 1)
- HTR3A (5-hydroxytryptamine receptor 3A)
- PAGR1 (PAXIP1 associated glutamate rich protein 1)
- S100A13 (S100 calcium binding protein A13)
- GALR2 (galanin receptor 2)
- SQLE (squalene epoxidase)
- KCNJ12 (potassium inwardly rectifying channel subfamily J member 12)
- PCMT1 (protein-L-isoaspartate (D-aspartate) O-methyltransferase)
- APEH (acylaminoacyl-peptide hydrolase)
- IMPG1 (interphotoreceptor matrix proteoglycan 1)
- LILRB3 (leukocyte immunoglobulin like receptor B3)
- CKLF (chemokine like factor)
- CALM1 (calmodulin 1)
- GAS2 (growth arrest specific 2)
- CYP1A2 (cytochrome P450 family 1 subfamily A member 2)
- EDN1 (endothelin 1)
- KNL1 (kinetochore scaffold 1)
- PNLIPRP2 (pancreatic lipase related protein 2 (gene/pseudogene))
- MBNL1 (muscleblind like splicing regulator 1)
- LOX (lysyl oxidase)
- SLC29A1 (solute carrier family 29 member 1 (Augustine blood group))
- PRPF18 (pre-mRNA processing factor 18)
- ATP2C1 (ATPase secretory pathway Ca2+ transporting 1)
- CEP104 (centrosomal protein 104)
- TDRD3 (tudor domain containing 3)
- OGFOD1 (2-oxoglutarate and iron dependent oxygenase domain containing 1)
- ZNF33B (zinc finger protein 33B)
- CPSF6 (cleavage and polyadenylation specific factor 6)
- L1CAM (L1 cell adhesion molecule)
- MAN2B1 (mannosidase alpha class 2B member 1)
- C1orf56 (chromosome 1 open reading frame 56)
- APRT (adenine phosphoribosyltransferase)
- AK2 (adenylate kinase 2)
- DECR2 (2,4-dienoyl-CoA reductase 2)
- CHCHD7 (coiled-coil-helix-coiled-coil-helix domain containing 7)
- SEC23A (SEC23 homolog A, COPII component)
- ADAMTS8 (ADAM metallopeptidase with thrombospondin type 1 motif 8)
- ELF5 (E74 like ETS transcription factor 5)
- GATA3 (GATA binding protein 3)
- ITGB1 (integrin subunit beta 1)
- KCNQ1 (potassium voltage-gated channel subfamily Q member 1)
- PCLAF (PCNA clamp associated factor)
- GNAI3 (G protein subunit alpha i3)
- PEX5 (peroxisomal biogenesis factor 5)
- KAZN (kazrin, periplakin interacting protein)

Down-regulated or lower (147):
- DYRK1B (dual specificity tyrosine phosphorylation regulated kinase 1B)
- ITGB3 (integrin subunit beta 3)
- NUP188 (nucleoporin 188)
- CDK10 (cyclin dependent kinase 10)
- E2F2 (E2F transcription factor 2)
- RAB4A (RAB4A, member RAS oncogene family)
- HSPA1A (heat shock protein family A (Hsp70) member 1A)
- TPD52L2 (TPD52 like 2)
- ABR (ABR activator of RhoGEF and GTPase)
- APC2 (APC regulator of Wnt signaling pathway 2)
- FERMT2 (FERM domain containing kindlin 2)
- PGRMC1 (progesterone receptor membrane component 1)
- ARMH3 (armadillo like helical domain containing 3)
- DAPK2 (death associated protein kinase 2)
- DHRS2 (dehydrogenase/reductase 2)
- NSUN6 (NOP2/Sun RNA methyltransferase 6)
- GPD2 (glycerol-3-phosphate dehydrogenase 2)
- DYRK2 (dual specificity tyrosine phosphorylation regulated kinase 2)
- CRYGC (crystallin gamma C)
- CD7 (CD7 molecule)
- PIN1 (peptidylprolyl cis/trans isomerase, NIMA-interacting 1)
- ACAT2 (acetyl-CoA acetyltransferase 2)
- ARAP2 (ArfGAP with RhoGAP domain, ankyrin repeat and PH domain 2)
- COPS8 (COP9 signalosome subunit 8)
- EEF1D (eukaryotic translation elongation factor 1 delta)
- DUSP3 (dual specificity phosphatase 3)
- ANK2 (ankyrin 2)
- RASGRF1 (Ras protein specific guanine nucleotide releasing factor 1)
- APOE (apolipoprotein E)
- PTMA (prothymosin alpha)
- ANK1 (ankyrin 1)
- CPN2 (carboxypeptidase N subunit 2)
- ATF5 (activating transcription factor 5)
- ABCC6 (ATP binding cassette subfamily C member 6)
- MELK (maternal embryonic leucine zipper kinase)
- PRB1 (proline rich protein BstNI subfamily 1)
- APMAP (adipocyte plasma membrane associated protein)
- ITPR1 (inositol 1,4,5-trisphosphate receptor type 1)
- HMGCR (3-hydroxy-3-methylglutaryl-CoA reductase)
- IMPDH1 (inosine monophosphate dehydrogenase 1)
- CCDC33 (coiled-coil domain containing 33)
- CCDC40 (coiled-coil domain 40 molecular ruler complex subunit)
- ERBB2 (erb-b2 receptor tyrosine kinase 2)
- NCR3 (natural cytotoxicity triggering receptor 3)
- CASP2 (caspase 2)
- IPO9 (importin 9)
- CGREF1 (cell growth regulator with EF-hand domain 1)
- ABCC8 (ATP binding cassette subfamily C member 8)
- INPP1 (inositol polyphosphate-1-phosphatase)
- BTD (biotinidase)
- B4GALT3 (beta-1,4-galactosyltransferase 3)
- DENR (density regulated re-initiation and release factor)
- GFI1B (growth factor independent 1B transcriptional repressor)
- ARHGAP11A (Rho GTPase activating protein 11A)
- APPBP2 (amyloid beta precursor protein binding protein 2)
- BCKDHB (branched chain keto acid dehydrogenase E1 subunit beta)
- AGPAT1 (1-acylglycerol-3-phosphate O-acyltransferase 1)
- GDNF (glial cell derived neurotrophic factor)
- TIMM10B (translocase of inner mitochondrial membrane 10B)
- ITPKC (inositol-trisphosphate 3-kinase C)
- EBNA1BP2 (EBNA1 binding protein 2)
- EYA2 (EYA transcriptional coactivator and phosphatase 2)
- CDH2 (cadherin 2)
- NR2F6 (nuclear receptor subfamily 2 group F member 6)
- DUSP4 (dual specificity phosphatase 4)
- KANSL2 (KAT8 regulatory NSL complex subunit 2)
- FAM131B (family with sequence similarity 131 member B)
- HMOX1 (heme oxygenase 1)
- HFE (homeostatic iron regulator)
- MRPS16 (mitochondrial ribosomal protein S16)
- METRN (meteorin, glial cell differentiation regulator)
- ASPM (assembly factor for spindle microtubules)
- CHD5 (chromodomain helicase DNA binding protein 5)
- RRP12 (ribosomal RNA processing 12 homolog)
- ADSS2 (adenylosuccinate synthase 2)
- DCP1A (decapping mRNA 1A)
- BDH2 (3-hydroxybutyrate dehydrogenase 2)
- ENPP1 (ectonucleotide pyrophosphatase/phosphodiesterase 1)
- ARL4C (ARF like GTPase 4C)
- ATP6V1A (ATPase H+ transporting V1 subunit A)
- WNT6 (Wnt family member 6)
- ADM (adrenomedullin)
- ATF7IP (activating transcription factor 7 interacting protein)
- APBA1 (amyloid beta precursor protein binding family A member 1)
- MAPKAPK5 (MAPK activated protein kinase 5)
- NBR1 (NBR1 autophagy cargo receptor)
- ARHGEF18 (Rho/Rac guanine nucleotide exchange factor 18)
- ZNF586 (zinc finger protein 586)
- CRYGA (crystallin gamma A)
- MT1G (metallothionein 1G)
- CRYGB (crystallin gamma B)
- C1orf35 (chromosome 1 open reading frame 35)
- CD63 (CD63 molecule)
- ADRB2 (adrenoceptor beta 2)
- ADCY9 (adenylate cyclase 9)
- HLA-DRA (major histocompatibility complex, class II, DR alpha)
- EXTL1 (exostosin like glycosyltransferase 1)
- GABRR2 (gamma-aminobutyric acid type A receptor subunit rho2)
- RETREG2 (reticulophagy regulator family member 2)
- E2F3 (E2F transcription factor 3)
- CCNL1 (cyclin L1)
- ST3GAL6 (ST3 beta-galactoside alpha-2,3-sialyltransferase 6)
- RAB11FIP2 (RAB11 family interacting protein 2)
- ABLIM1 (actin binding LIM protein 1)
- UBE2L6 (ubiquitin conjugating enzyme E2 L6)
- ATPAF2 (ATP synthase mitochondrial F1 complex assembly factor 2)
- ADAM5 (ADAM metallopeptidase domain 5 (pseudogene))
- CCHCR1 (coiled-coil alpha-helical rod protein 1)
- SMARCA4 (SWI/SNF related BAF chromatin remodeling complex subunit ATPase 4)
- ALDH7A1 (aldehyde dehydrogenase 7 family member A1)
- NALF2 (NALCN channel auxiliary factor 2)
- NR4A2 (nuclear receptor subfamily 4 group A member 2)
- CDK13 (cyclin dependent kinase 13)
- DCPS (decapping enzyme, scavenger)
- TMEM230 (transmembrane protein 230)
- GABRB3 (gamma-aminobutyric acid type A receptor subunit beta3)
- ADCY2 (adenylate cyclase 2)
- LSR (lipolysis stimulated lipoprotein receptor)
- CYB5B (cytochrome b5 type B)
- MTCL1 (microtubule crosslinking factor 1)
- CDC14B (cell division cycle 14B)
- HMGCS1 (3-hydroxy-3-methylglutaryl-CoA synthase 1)
- F9 (coagulation factor IX)
- BTF3 (basic transcription factor 3)
- BACE2 (beta-secretase 2)
- MEIS3P1 (Meis homeobox 3 pseudogene 1)
- CASP5 (caspase 5)
- ATP2B1 (ATPase plasma membrane Ca2+ transporting 1)
- PRAMEF11 (PRAME family member 11)
- CHEK1 (checkpoint kinase 1)
- DAPK3 (death associated protein kinase 3)
- COPS7B (COP9 signalosome subunit 7B)
- MTMR7 (myotubularin related protein 7)
- CASP4 (caspase 4)
- CENPE (centromere protein E)
- BMP2 (bone morphogenetic protein 2)
- BBS7 (Bardet-Biedl syndrome 7)
- CISD1 (CDGSH iron sulfur domain 1)
- CSTF1 (cleavage stimulation factor subunit 1)
- USP7 (ubiquitin specific peptidase 7)
- KCND2 (potassium voltage-gated channel subfamily D member 2)
- ECEL1 (endothelin converting enzyme like 1)
- ANO10 (anoctamin 10)
- FFAR2 (free fatty acid receptor 2)
- CORO1A (coronin 1A)
- BMAL1 (basic helix-loop-helix ARNT like 1)
- MAP2K2 (mitogen-activated protein kinase kinase 2)
